Gene list: Belumosudil (mesylate)_A-172
Species: Homo sapiens
Database: Harmonizome dataset Tahoe Therapeutics Tahoe 100M Perturbation Atlas
Description: Belumosudil (mesylate) perturbation in A-172 cell line (Tahoe Therapeutics)
Set type: drug perturbation
Association: gene-drug perturbation associations by differential expression of gene following drug perturbation
Measurement: gene expression by RNA-seq

Increased expression (100):
- SPARC (secreted protein acidic and cysteine rich)
- TRIO (trio Rho guanine nucleotide exchange factor)
- GAPDH (glyceraldehyde-3-phosphate dehydrogenase)
- HSP90AB1 (heat shock protein 90 alpha family class B member 1)
- HSP90AA1 (heat shock protein 90 alpha family class A member 1)
- MT2A (metallothionein 2A)
- P4HB (prolyl 4-hydroxylase subunit beta)
- BHLHE40 (basic helix-loop-helix family member e40)
- NDRG1 (N-myc downstream regulated 1)
- UBC (ubiquitin C)
- DIRAS3 (DIRAS family GTPase 3)
- DCLK2 (doublecortin like kinase 2)
- ABL2 (ABL proto-oncogene 2, non-receptor tyrosine kinase)
- CENPF (centromere protein F)
- PTMA (prothymosin alpha)
- MSN (moesin)
- PLAT (plasminogen activator, tissue type)
- POTEF (POTE ankyrin domain family member F)
- SPDL1 (spindle apparatus coiled-coil protein 1)
- PALM2AKAP2 (PALM2 and AKAP2 fusion)
- CRIM1 (cysteine rich transmembrane BMP regulator 1)
- FOSL1 (FOS like 1, AP-1 transcription factor subunit)
- KCNMA1 (potassium calcium-activated channel subfamily M alpha 1)
- ALCAM (activated leukocyte cell adhesion molecule)
- PTPN14 (protein tyrosine phosphatase non-receptor type 14)
- NUCKS1 (nuclear casein kinase and cyclin dependent kinase substrate 1)
- DLG1 (discs large MAGUK scaffold protein 1)
- SEMA3C (semaphorin 3C)
- TPM3 (tropomyosin 3)
- GBE1 (1,4-alpha-glucan branching enzyme 1)
- RUNX1 (RUNX family transcription factor 1)
- SRRM2 (serine/arginine repetitive matrix 2)
- SIPA1L3 (signal induced proliferation associated 1 like 3)
- PFN1 (profilin 1)
- RABGEF1 (RAB guanine nucleotide exchange factor 1)
- HSPB1 (heat shock protein family B (small) member 1)
- COPA (coat protein complex I subunit alpha)
- TLE4 (TLE family member 4, transcriptional corepressor)
- HIVEP2 (HIVEP zinc finger 2)
- HDAC9 (histone deacetylase 9)
- NPM1 (nucleophosmin 1)
- RAB7A (RAB7A, member RAS oncogene family)
- SMC4 (structural maintenance of chromosomes 4)
- SEC24A (SEC24 homolog A, COPII component)
- COL8A1 (collagen type VIII alpha 1 chain)
- PKM (pyruvate kinase M1/2)
- RHOBTB3 (Rho related BTB domain containing 3)
- MPRIP (myosin phosphatase Rho interacting protein)
- PLOD2 (procollagen-lysine,2-oxoglutarate 5-dioxygenase 2)
- TGFB1 (transforming growth factor beta 1)
- EEF2 (eukaryotic translation elongation factor 2)
- MSI2 (musashi RNA binding protein 2)
- HSPH1 (heat shock protein family H (Hsp110) member 1)
- LOC102724023 (glutamine amidotransferase class 1 domain containing 3B)
- KCNQ5 (potassium voltage-gated channel subfamily Q member 5)
- SUPT6H (SPT6 homolog, histone chaperone and transcription elongation factor)
- CDK6 (cyclin dependent kinase 6)
- ARIH1 (ariadne RBR E3 ubiquitin protein ligase 1)
- S100A10 (S100 calcium binding protein A10)
- ARL5B (ARF like GTPase 5B)
- SUCNR1 (succinate receptor 1)
- VDAC1 (voltage dependent anion channel 1)
- PBX3 (PBX homeobox 3)
- FNDC3B (fibronectin type III domain containing 3B)
- RRM2 (ribonucleotide reductase regulatory subunit M2)
- MEIS2 (Meis homeobox 2)
- BNIP3L (BCL2 interacting protein 3 like)
- CD44 (CD44 molecule (IN blood group))
- PCBP2 (poly(rC) binding protein 2)
- TOP2A (DNA topoisomerase II alpha)
- MBNL1 (muscleblind like splicing regulator 1)
- HERC4 (HECT and RLD domain containing E3 ubiquitin protein ligase 4)
- DOCK5 (dedicator of cytokinesis 5)
- RPS6KA2 (ribosomal protein S6 kinase A2)
- INTS6 (integrator complex subunit 6)
- GADD45B (growth arrest and DNA damage inducible beta)
- MBNL2 (muscleblind like splicing regulator 2)
- CMIP (c-Maf inducing protein)
- ZBTB43 (zinc finger and BTB domain containing 43)
- HIVEP3 (HIVEP zinc finger 3)
- ACLY (ATP citrate lyase)
- SHB (SH2 domain containing adaptor protein B)
- TPX2 (TPX2 microtubule nucleation factor)
- BAG3 (BAG cochaperone 3)
- SON (SON DNA and RNA binding protein)
- MAP2K1 (mitogen-activated protein kinase kinase 1)
- PITPNC1 (phosphatidylinositol transfer protein cytoplasmic 1)
- UBXN4 (UBX domain protein 4)
- MB21D2 (Mab-21 domain containing 2)
- CYB5R3 (cytochrome b5 reductase 3)
- FAM162A (family with sequence similarity 162 member A)
- ADAM9 (ADAM metallopeptidase domain 9)
- MKI67 (marker of proliferation Ki-67)
- SEPTIN7 (septin 7)
- PRKCA (protein kinase C alpha)
- ZNF148 (zinc finger protein 148)
- RAB11FIP3 (RAB11 family interacting protein 3)
- CENPE (centromere protein E)
- OR51B5 (olfactory receptor family 51 subfamily B member 5)
- KDM2A (lysine demethylase 2A)

Decreased expression (100):
- HSPA5 (heat shock protein family A (Hsp70) member 5)
- IGFBP3 (insulin like growth factor binding protein 3)
- AKAP12 (A-kinase anchoring protein 12)
- LOX (lysyl oxidase)
- VIM (vimentin)
- TMSB10 (thymosin beta 10)
- AHNAK (AHNAK nucleoprotein)
- ABCA1 (ATP binding cassette subfamily A member 1)
- CSTB (cystatin B)
- THBS2 (thrombospondin 2)
- HLA-B (major histocompatibility complex, class I, B)
- LOXL2 (lysyl oxidase like 2)
- FBN1 (fibrillin 1)
- FN1 (fibronectin 1)
- CANX (calnexin)
- STAT1 (signal transducer and activator of transcription 1)
- COL5A2 (collagen type V alpha 2 chain)
- SH3KBP1 (SH3 domain containing kinase binding protein 1)
- PARP14 (poly(ADP-ribose) polymerase family member 14)
- AUTS2 (activator of transcription and developmental regulator AUTS2)
- SAMD9 (sterile alpha motif domain containing 9)
- GPC6 (glypican 6)
- AHNAK2 (AHNAK nucleoprotein 2)
- SQSTM1 (sequestosome 1)
- B2M (beta-2-microglobulin)
- SERPINE1 (serpin family E member 1)
- WARS1 (tryptophanyl-tRNA synthetase 1)
- HLA-C (major histocompatibility complex, class I, C)
- SLFN5 (schlafen family member 5)
- ERRFI1 (ERBB receptor feedback inhibitor 1)
- NIBAN1 (niban apoptosis regulator 1)
- ZBTB20 (zinc finger and BTB domain containing 20)
- ANXA2 (annexin A2)
- SPTBN1 (spectrin beta, non-erythrocytic 1)
- RIGI (RNA sensor RIG-I)
- SCD (stearoyl-CoA desaturase)
- IRF2BP2 (interferon regulatory factor 2 binding protein 2)
- IFIT3 (interferon induced protein with tetratricopeptide repeats 3)
- KLF7 (KLF transcription factor 7)
- HSP90B1 (heat shock protein 90 beta family member 1)
- ADAMTS6 (ADAM metallopeptidase with thrombospondin type 1 motif 6)
- ABI3BP (ABI family member 3 binding protein)
- IFI6 (interferon alpha inducible protein 6)
- COL5A1 (collagen type V alpha 1 chain)
- SEMA5A (semaphorin 5A)
- IFITM1 (interferon induced transmembrane protein 1)
- IFI16 (interferon gamma inducible protein 16)
- SH3BP5 (SH3 domain binding protein 5)
- EIF1 (eukaryotic translation initiation factor 1)
- IFIH1 (interferon induced with helicase C domain 1)
- RSAD2 (radical S-adenosyl methionine domain containing 2)
- DCBLD2 (discoidin, CUB and LCCL domain containing 2)
- NUPR1 (nuclear protein 1, transcriptional regulator)
- MX2 (MX dynamin like GTPase 2)
- SAMD9L (sterile alpha motif domain containing 9 like)
- SFTPA2 (surfactant protein A2)
- DKK3 (dickkopf Wnt signaling pathway inhibitor 3)
- NFE2L1 (NFE2 like bZIP transcription factor 1)
- PSD3 (pleckstrin and Sec7 domain containing 3)
- P4HA2 (prolyl 4-hydroxylase subunit alpha 2)
- MYOF (myoferlin)
- AFF3 (ALF transcription elongation factor 3)
- OGA (O-GlcNAcase)
- IFITM3 (interferon induced transmembrane protein 3)
- GARS1 (glycyl-tRNA synthetase 1)
- MARCKS (myristoylated alanine rich protein kinase C substrate)
- TPT1 (tumor protein, translationally-controlled 1)
- TMSB4X (thymosin beta 4 X-linked)
- RNF213 (ring finger protein 213)
- ANKIB1 (ankyrin repeat and IBR domain containing 1)
- PJA2 (praja ring finger ubiquitin ligase 2)
- SORBS2 (sorbin and SH3 domain containing 2)
- ANK2 (ankyrin 2)
- CTNNA1 (catenin alpha 1)
- APP (amyloid beta precursor protein)
- CTSB (cathepsin B)
- CAVIN1 (caveolae associated protein 1)
- MAP4 (microtubule associated protein 4)
- SLC38A1 (solute carrier family 38 member 1)
- S100A11 (S100 calcium binding protein A11)
- MDM2 (MDM2 proto-oncogene)
- CAPN2 (calpain 2)
- SERPINB6 (serpin family B member 6)
- SYT1 (synaptotagmin 1)
- S100A6 (S100 calcium binding protein A6)
- NAV2 (neuron navigator 2)
- UAP1 (UDP-N-acetylglucosamine pyrophosphorylase 1)
- ITGA3 (integrin subunit alpha 3)
- DSPP (dentin sialophosphoprotein)
- NHS (NHS actin remodeling regulator)
- VCL (vinculin)
- OSMR (oncostatin M receptor)
- ARHGEF10 (Rho guanine nucleotide exchange factor 10)
- TPM4 (tropomyosin 4)
- SOD2 (superoxide dismutase 2)
- IQGAP1 (IQ motif containing GTPase activating protein 1)
- HIBADH (3-hydroxyisobutyrate dehydrogenase)
- DPYSL3 (dihydropyrimidinase like 3)
- ZNFX1 (zinc finger NFX1-type containing 1)
- PODXL (podocalyxin like)
